# CPC014 A375 6H-BRD-A25337146-10.0

Organism: Homo sapiens
Source: Enrichr library LINCS L1000 Chem Pert
Set type: genes differentially expressed after treatment with a drug or compound
Resource: https://clue.io/

Up-regulated or higher (116):
- AASS (aminoadipate-semialdehyde synthase)
- ADAM2 (ADAM metallopeptidase domain 2)
- ADH5 (alcohol dehydrogenase 5 (class III), chi polypeptide)
- ADRA1A (adrenoceptor alpha 1A)
- AGO2 (argonaute RISC catalytic component 2)
- AHSA1 (activator of HSP90 ATPase activity 1)
- AK2 (adenylate kinase 2)
- AKAP8L (A-kinase anchoring protein 8 like)
- AKAP9 (A-kinase anchoring protein 9)
- AKR1C3 (aldo-keto reductase family 1 member C3)
- AMACR (alpha-methylacyl-CoA racemase)
- AMZ2 (archaelysin family metallopeptidase 2)
- AP1M2 (adaptor related protein complex 1 subunit mu 2)
- APOE (apolipoprotein E)
- ARHGAP35 (Rho GTPase activating protein 35)
- ARHGEF15 (Rho guanine nucleotide exchange factor 15)
- ARIH1 (ariadne RBR E3 ubiquitin protein ligase 1)
- ARL6IP1 (ARL6 interacting reticulophagy regulator 1)
- ATG13 (autophagy related 13)
- AURKA (aurora kinase A)
- BAP1 (BRCA1 associated deubiquitinase 1)
- BBS4 (Bardet-Biedl syndrome 4)
- BBX (BBX high mobility group box domain containing)
- BIN2 (bridging integrator 2)
- BSPRY (B-box and SPRY domain containing)
- C11orf71 (chromosome 11 open reading frame 71)
- CACNG4 (calcium voltage-gated channel auxiliary subunit gamma 4)
- CACNG5 (calcium voltage-gated channel auxiliary subunit gamma 5)
- CCDC25 (coiled-coil domain containing 25)
- CCDC59 (coiled-coil domain containing 59)
- CCHCR1 (coiled-coil alpha-helical rod protein 1)
- CCL25 (C-C motif chemokine ligand 25)
- CCNC (cyclin C)
- CCND1 (cyclin D1)
- CCR9 (C-C motif chemokine receptor 9)
- CDH3 (cadherin 3)
- CLDN15 (claudin 15)
- CNGB3 (cyclic nucleotide gated channel subunit beta 3)
- CNOT4 (CCR4-NOT transcription complex subunit 4)
- COPZ2 (coat protein complex I subunit zeta 2)
- CREB3L1 (cAMP responsive element binding protein 3 like 1)
- CRYGB (crystallin gamma B)
- CTF1 (cardiotrophin 1)
- CYP51A1 (cytochrome P450 family 51 subfamily A member 1)
- DCTN5 (dynactin subunit 5)
- DCUN1D4 (defective in cullin neddylation 1 domain containing 4)
- DICER1 (dicer 1, ribonuclease III)
- DUSP5 (dual specificity phosphatase 5)
- EDA (ectodysplasin A)
- ELOVL6 (ELOVL fatty acid elongase 6)
- EPOR (erythropoietin receptor)
- ERG (ETS transcription factor ERG)
- ESR1 (estrogen receptor 1)
- EZH2 (enhancer of zeste 2 polycomb repressive complex 2 subunit)
- FAIM (Fas apoptotic inhibitory molecule)
- FBXL12 (F-box and leucine rich repeat protein 12)
- FBXW10B (F-box and WD repeat domain containing 10B)
- FLT1 (fms related receptor tyrosine kinase 1)
- FOXC2 (forkhead box C2)
- GABRB3 (gamma-aminobutyric acid type A receptor subunit beta3)
- GBE1 (1,4-alpha-glucan branching enzyme 1)
- GLP2R (glucagon like peptide 2 receptor)
- GYS1 (glycogen synthase 1)
- HDGFL3 (HDGF like 3)
- HEBP1 (heme binding protein 1)
- HEMK1 (HemK methyltransferase 1, mitochondrial release factors N(5)-glutamine)
- HEY1 (hes related family bHLH transcription factor with YRPW motif 1)
- HGD (homogentisate 1,2-dioxygenase)
- HLF (HLF transcription factor, PAR bZIP family member)
- HLTF (helicase like transcription factor)
- HNF4G (hepatocyte nuclear factor 4 gamma)
- HOMER2 (homer scaffold protein 2)
- HSD17B11 (hydroxysteroid 17-beta dehydrogenase 11)
- HSP90B1 (heat shock protein 90 beta family member 1)
- IGFBP1 (insulin like growth factor binding protein 1)
- IL16 (interleukin 16)
- IRS4 (insulin receptor substrate 4)
- ITGBL1 (integrin subunit beta like 1)
- ITIH3 (inter-alpha-trypsin inhibitor heavy chain 3)
- KIF5C (kinesin family member 5C)
- LAP3 (leucine aminopeptidase 3)
- LRPAP1 (LDL receptor related protein associated protein 1)
- LSM14A (LSM14A mRNA processing body assembly factor)
- MAN2B1 (mannosidase alpha class 2B member 1)
- MNAT1 (MNAT1 component of CDK activating kinase)
- MPC2 (mitochondrial pyruvate carrier 2)
- NOL3 (nucleolar protein 3)
- NPHP4 (nephrocystin 4)
- NREP (neuronal regeneration related protein)
- PHGDH (phosphoglycerate dehydrogenase)
- PMAIP1 (phorbol-12-myristate-13-acetate-induced protein 1)
- PRAF2 (PRA1 domain family member 2)
- PRCP (prolylcarboxypeptidase)
- PRKAR1A (protein kinase cAMP-dependent type I regulatory subunit alpha)
- PTK2B (protein tyrosine kinase 2 beta)
- PTMA (prothymosin alpha)
- RASGRP2 (RAS guanyl releasing protein 2)
- REEP5 (receptor accessory protein 5)
- RETREG2 (reticulophagy regulator family member 2)
- RFX5 (regulatory factor X5)
- RHOV (ras homolog family member V)
- RITA1 (RBPJ interacting and tubulin associated 1)
- SIRT3 (sirtuin 3)
- SLC14A2 (solute carrier family 14 member 2)
- SMNDC1 (survival motor neuron domain containing 1)
- STIMATE (STIM activating enhancer)
- SUV39H1 (SUV39H1 histone lysine methyltransferase)
- TAF4 (TATA-box binding protein associated factor 4)
- TCERG1 (transcription elongation regulator 1)
- TLCD3A (TLC domain containing 3A)
- UBE2C (ubiquitin conjugating enzyme E2 C)
- UBQLN2 (ubiquilin 2)
- UTP25 (UTP25 small subunit processome component)
- VAV3 (vav guanine nucleotide exchange factor 3)
- ZNF586 (zinc finger protein 586)
- ZW10 (zw10 kinetochore protein)

Down-regulated or lower (43):
ACAA2, AFF1, AKTIP, API5, CALY, CARMIL1, CD320, CDK10, COCH, COPZ1, DEGS1, DHDDS, ECEL1, EGFR, GOLPH3, H2AC8, HROB, HSPA13, ID3, ID4, IGFALS, ITCH, JAG1, JMJD6, KAZN,
KIF22, LPGAT1, LSR, MARCKS, MTCL1, PIK3R4, PNLIPRP1, PPWD1, PRR16, RPN1, RTN2, SEC63, STAT5B, WASF3, WDR83OS, ZNF821, ZNF83, ZNF862
